Organism: Homo sapiens
Source: Enrichr library HDSigDB Human 2021
Set type: gene signatures collected for Huntington's disease research
Resource: https://www.hdinhd.org/

Genes (33):
LRP1B, CSMD1, SGCZ, ROBO1, HDAC9, CDH19, CAMK2D, LRMDA, IL1RAPL1, PHF21A, FGF12, MAGI2, TRA2A, SORBS1, ZFHX3, DLG2, ADGRB3, PTPRD, NLGN1, ASIC2, ROBO2, CTNNA2, ERBB4, RTN1, HSPA8,
FGF14, NCKAP5, NRXN3, TENM2, TTR, SGCD, GPHN, KCNIP4

Gene list: Genes Up-Regulated In Astrocytes Of R6/2 Vs WT PMID32681824
Study: PMID:32681824
